Set: Ribociclib_A-427
Species: Homo sapiens
Database: Harmonizome dataset Tahoe Therapeutics Tahoe 100M Perturbation Atlas
Description: Ribociclib perturbation in A-427 cell line (Tahoe Therapeutics)
Set type: drug perturbation
Association: gene-drug perturbation associations by differential expression of gene following drug perturbation
Measurement: gene expression by RNA-seq

Increased expression (100):
SEMA3A, STARD4, MMP12, DCBLD2, ANXA1, NLGN1, TMEM41B, ITGB1, VIM, ALDH1A1, VMP1, PDE4D, SMURF2, EGLN1, ADGRG6, MGAT4C, SERPINB2, TMEM123, TOP2A, DPYD, DST, BIRC3, CELF2, CALM2, SEMA3C,
KDM3A, ZNF804A, ECT2, NIPBL, CDK17, CENPF, HNRNPU, KIF5B, CLDN1, PTMA, PUM2, NEK7, TFPI, SCD, GASK1B, PTPRZ1, TXNRD1, RERE, USP34, PTGES3, ROBO2, PCDH7, HSP90B1, EDARADD, KPNB1,
HSP90AB1, DLC1, NPM1, RASAL2, MTAP, LMO7, IL6ST, NAP1L1, CXADR, MED13L, IFIH1, MKI67, BCHE, CLTC, BIRC2, TAS2R14, MYPN, SPATS2, ASPH, JMJD1C, MARCHF6, ERBB4, TNPO1, BIRC6, OXR1,
TM4SF1, KRR1, CUBN, CMSS1, RAD21, SERPINA2, CSNK1A1, XPO1, SNCA, PDK4, AKAP12, TPT1, SRGAP1, RSL1D1, PPP2R2A, NF1, KCMF1, MDM2, YES1, CALR, NR5A2, SPAG9, HLTF, IPO7, ZNF217

Decreased expression (100):
TMSB10, AREG, FTL, HSP90AA1, RPS19, RPS6, CNRIP1, GAPDH, RPL3, PCBP2, RPL23, RPL19, RPS4X, RPLP1, POTEF, RPL11, RPL35A, RPS27, RPS23, LDHA, INTS6, RPL36, YBX1, ATP5F1B, PRKCE,
POLR2A, RPS14, RPLP2, APLP2, RPL9, RPL28, PTMS, RPL13A, SRRM2, PSMA7, HLA-A, RTN4, RPL32, RPL27, FLNA, EEF1G, EGR1, DDIT3, PFN1, ZBTB20, RPS26, RPL8, DUSP16, ZNF638, ANKRD12,
KMT2D, HNRNPA1, KDM5A, HNRNPH1, ERC1, LDHB, RPS20, SETD5, GSE1, RPS5, FOXO3, GHR, RPS15, HELLS, KDM4C, HNRNPA0, TRA2B, PPDPF, RPL31, CPNE1, RPS29, NRXN3, CABIN1, RPS21, EXOC4,
EIF2S2, COXFA4, RPL27A, RPL12, RPLP0, L3MBTL4, RAPGEF6, UBXN4, WWOX, RPL37, RPS11, ATP5F1E, GPX4, RPS27A, GOLGB1, CDK2AP2, KDM4B, TEX14, ARIH1, EIF4G2, S100A9, LRMDA, NALF1, YBX3, ANK2
